ampyrone
Homo sapiens, Harmonizome dataset LINCS L1000 CMAP Chemical Perturbation Consensus Signatures

Set type: small molecule perturbation
Association: gene-small molecule associations by differential expression of gene following small molecule perturbation
Measurement: gene expression by L1000 assay

Increased expression (5):
EPHB2, HERC3, GRK3, RAMP2, DNMBP

Decreased expression (12):
- CANT1 (calcium activated nucleotidase 1)
- RBM34 (RNA binding motif protein 34)
- STUB1 (STIP1 homology and U-box containing protein 1)
- TLK2 (tousled like kinase 2)
- GLI2 (GLI family zinc finger 2)
- RNF128 (ring finger protein 128)
- METTL13 (methyltransferase 13, eEF1A N-terminus and K55)
- SLC6A20 (solute carrier family 6 member 20)
- TFF2 (trefoil factor 2)
- CAPN3 (calpain 3)
- VNN1 (vanin 1)
- CHML (CHM like Rab escort protein)
